Silenced gene: RNF17
Species: Homo sapiens
Database: CM4AI KOLF21J CRISPRi Gene Perturbation Atlas, Harmonizome

Up-regulated genes (220):
PLN, C9orf57, LAMB4, B4GALNT2, GABRQ, GPRC6A, IL37, TMEM179, TMEM238L, CDH22, LRRK2, CMC4, ROBO4, C19orf67, MGAT4D, ARIH2, C14orf119, FZD2, KLK6, GSTA4, POLR3F, ITGBL1, ASTL, SPAAR, PLEK2,
LAMA5, ADGRF5, GJB3, B3GNT7, SPMIP7, NXPH3, SHISA3, NACA2, PHOX2A, IL12RB1, SP6, KRT222, TBX15, B3GNT8, QNG1, RPL26, BMP3, KLHDC8A, SMIM38, DPRX, DCAF5, RTP3, RPLP2, IL18R1, IGFBP7,
FPR3, NR2C2AP, CLCF1, TPCN2, SV2B, C1orf146, SHOX, LAMTOR5, SPPL3, TBC1D3L, XCR1, TMPRSS4, ILDR2, NPIPA6, TREML1, TMSB10, IRF8, CPNE9, SGMS2, CARD9, POLR2H, SLITRK6, LACTB2, UQCRFS1, SMKR1,
HBZ, TRIM50, GOSR2, CCNI2, ZC3H11B, LRRIQ4, CEBPB, CFAP99, GOLGA6C, ARR3, CAMKV, GCGR, ACOT11, P2RY8, RPL28, LCNL1, MPIG6B, NOTCH2NLB, ADAM21, AARD, FAM209A, GGTA1, SLC17A8, OR6F1, RS1,
UBL7, PPP1R37, DLK2, PCDHA3, GCM1, ACSM5, TLE7, FMO3, GSX2, SNRPG, TUBA3D, ACE2, BMPR1B, AKR7A3, TNN, PABPN1, CD163, DEF8, CRHBP, AMBN, WNT3A, MYL11, ETF1, TLR6, P2RX1,
RPGRIP1, OFD1, IHO1, MMS19, MTSS1, DEMA1, ADGRE1, LRIT3, CNIH4, CHRND, UBXN2B, MAMLD1, USP50, PLET1, ZNF285, DLK1, CTPS2, CCDC197, AMH, TARM1, WDR4, CWC15, NRBP1, CSPG4, ECSCR,
TAF9B, SNRPB, ACTL10, TCP11, MAPK1IP1L, OCM, CALHM1, SNX3, PIGZ, APOA2, CD34, CIART, SNAPC4, CYP26B1, DRD2, KLHL1, TPTE2, FAM221B, ARMCX5-GPRASP2, RASD2, ELOA2, PLEKHG1, TTC16, SESN2, CNGB3,
TIMD4, ZBTB2, LGSN, SDHAF4, ADRA1D, UBE2U, POLR2G, SPACA7, CYBA, C11orf16, PSMB8, EMILIN1, BNC1, TTLL10, DLX2, ARHGAP15, PPP2R2B, RPL35, PCID2, LEKR1, CRYBB3, WFDC9, SFRP2, METTL1, EGFLAM,
CCR3, CCR8, SUPT20H, KCNE2, HDC, SDS, NPIPA7, STOML3, CLEC4C, TBXA2R, PARP15, RAMACL, PLGLB1, FAM8A1, PXDC1, ASCL5, RPL41, NXPH2, MSLN, RPS21
